Experiment: ZXDC DEPLET MOUSE GSE45417 CREEDSID GENE 1257 UP
Species: Mus musculus (genes given as human orthologs)
Database: ChEA3 benchmark signatures
Content: genes that go up after a single transcription factor is knocked out, knocked down or overexpressed (GEO study)

Genes (241):
ACLY, ACP5, ADH1C, AOC2, ARF4, ARFGAP3, ARMCX3, ARRDC3, ARSG, ASB17, ATL2, BAGE4, BAIAP2L1, BCL11A, BHLHE40, BICRA, BPI, BTBD16, CARD16, CD14, CD300A, CDK2AP2, CDKN2AIP, CDR2, CHAF1B,
CHIT1, CLEC4G, CLK1, CNTNAP4, COG6, CPEB2, CSNK2B, CTHRC1, CTSLP8, CYP27B1, DDIT3, DNAJB9, DNAJC25, DUSP10, DUSP5, EFNB2, EIF2AK4, EIF4G3, ELF4, ENTHD1, FAM110A, FAM114A1, FAM117A, FAM53B-AS1, FAM95A,
FCGR2B, FCRLB, FGF13-AS1, FKBP14, FLVCR1, FOXF1, GADD45A, GCM1, GFPT1, GLIS2, GPCPD1, GPRIN3, GRHL1, H2AC8, H2BC15, HAUS3, HCN3, HERPUD1, HES1, HES4, HMGCS1, HPS3, HSPA13, HTRA1, IDH1-AS1,
IFI6, IFIT1, IL10, IL1RAP, INA, INAFM1, INSIG1, INTS4P1, IRS2, ITGA5, IVNS1ABP, KDELR3, KIF21B, KLHL11, KLHL6, KRT10, KRT5, KRTAP1-5, KRTAP4-6, LGALS3, LGALS4, LINC00115, LINC00421, LINC00543, LINC00924,
LINC01002, LINC01242, LOXHD1, LRRC25, LRRC42, LRRC70, MAFF, MAP3K7CL, MARCHF11, MDC1, MEFV, MFSD2A, MICA, MLC1, MLPH, MMP9, MORF4L2, MRPL39, MS4A6E, MSMO1, MT-ATP6, MT1E, MT1F, MT1H, MT1HL1,
MT1X, MT2A, MYCL, MYO1A, NAA11, NELFA, NINJ1, NIPSNAP3B, NLRP8, NUS1P3, ODF2, OR51E1, OSBP, OSTCP1, P2RY2, PCAT6, PDSS2, PDXDC1, PEAR1, PHF1, PIK3IP1, PLK2, PLPP3, POU3F3, PPDPF,
PPIF, PPT2, PRDM1, PRR12, PSD3, PTENP1, PTX3, PYCR1, RAB17, RAP1GAP2, RASGEF1B, RBM43, RBMY3AP, REEP6, RGPD2, RINT1, RNF168, RNF19B, ROR1-AS1, RPS10P7, RRN3P2, RUSC1-AS1, SAT1, SCD, SCML1,
SCN4B, SDCBP2, SEC16A, SEC24A, SELENOM, SEPTIN7P9, SERPINA7, SF3A2, SGMS2, SLAMF6, SLC12A8, SLC19A2, SLC23A2, SLC24A3, SLC35E1, SLC37A3, SLC44A2, SLC50A1, SLC51A, SLC7A5P2, SMG1P3, SMIM10L2B, SMNDC1, SNAI1, SPATC1L,
SPINT2, SPSB1, SREBF1, STARD4, STK24-AS1, SUCO, SYNE3, TAC3, TBC1D32, TCIRG1, TEAD3, TEX29, THAP9-AS1, TLCD1, TMEM108-AS1, TMEM178A, TMEM45A, TMEM97, TNFAIP6, TP53INP2, TRIM48, TRIM9, TSC22D3, TTLL4, TTTY10,
UCP2, VEGFA, WBP2, WDR86, WIPI1, YPEL4, ZBTB41, ZEB1-AS1, ZFAND2A, ZFP36, ZFY, ZNF143, ZNF529-AS1, ZNF581, ZNF785, ZNF805
